LJP005 SKBR3 24H-withaferin-a-0.37
Homo sapiens, Enrichr library LINCS L1000 Chem Pert

Set type: genes differentially expressed after treatment with a drug or compound
Resource: https://clue.io/

Up-regulated or higher (32):
- DHRS2 (dehydrogenase/reductase 2)
- BTG1 (BTG anti-proliferation factor 1)
- C1QB (complement C1q B chain)
- KDM3A (lysine demethylase 3A)
- H2AC6 (H2A clustered histone 6)
- ASNS (asparagine synthetase (glutamine-hydrolyzing))
- SLC7A8 (solute carrier family 7 member 8)
- ABCB6 (ATP binding cassette subfamily B member 6 (LAN blood group))
- SPTLC2 (serine palmitoyltransferase long chain base subunit 2)
- HBD (hemoglobin subunit delta)
- PF4 (platelet factor 4)
- HMOX1 (heme oxygenase 1)
- C5AR1 (complement C5a receptor 1)
- MAFB (MAF bZIP transcription factor B)
- CD55 (CD55 molecule (Cromer blood group))
- PIR (pirin)
- GLUL (glutamate-ammonia ligase)
- HEY1 (hes related family bHLH transcription factor with YRPW motif 1)
- BNIP3 (BCL2 interacting protein 3)
- PPBP (pro-platelet basic protein)
- CD163 (CD163 molecule)
- HSPA6 (heat shock protein family A (Hsp70) member 6)
- H2BC12L (H2B clustered histone 12 like)
- RNASE1 (ribonuclease A family member 1, pancreatic)
- SELENOP (selenoprotein P)
- S100A9 (S100 calcium binding protein A9)
- H2BC12 (H2B clustered histone 12)
- EPHX1 (epoxide hydrolase 1)
- SAT1 (spermidine/spermine N1-acetyltransferase 1)
- THBD (thrombomodulin)
- BAG3 (BAG cochaperone 3)
- SQSTM1 (sequestosome 1)

Down-regulated or lower (46):
- E2F2 (E2F transcription factor 2)
- RGCC (regulator of cell cycle)
- DPYSL2 (dihydropyrimidinase like 2)
- PXDN (peroxidasin)
- CCL2 (C-C motif chemokine ligand 2)
- F2RL1 (F2R like trypsin receptor 1)
- CAPN1 (calpain 1)
- IDO1 (indoleamine 2,3-dioxygenase 1)
- CRK (CRK proto-oncogene, adaptor protein)
- C1S (complement C1s)
- RBM3 (RNA binding motif protein 3)
- MMP12 (matrix metallopeptidase 12)
- FAS (Fas cell surface death receptor)
- FHL1 (four and a half LIM domains 1)
- STAT3 (signal transducer and activator of transcription 3)
- TAP1 (transporter 1, ATP binding cassette subfamily B member)
- TPSAB1 (tryptase alpha/beta 1)
- ERAP2 (endoplasmic reticulum aminopeptidase 2)
- MYLK (myosin light chain kinase)
- STAT1 (signal transducer and activator of transcription 1)
- IRF1 (interferon regulatory factor 1)
- CD24 (CD24 molecule)
- JADE2 (jade family PHD finger 2)
- SATB1 (SATB homeobox 1)
- CA12 (carbonic anhydrase 12)
- GBP1 (guanylate binding protein 1)
- CXCL9 (C-X-C motif chemokine ligand 9)
- CD200 (CD200 molecule)
- HOPX (HOP homeobox)
- WFDC2 (WAP four-disulfide core domain 2)
- KRT81 (keratin 81)
- CHI3L1 (chitinase 3 like 1)
- SOD2 (superoxide dismutase 2)
- SULF1 (sulfatase 1)
- LTF (lactotransferrin)
- ACTG2 (actin gamma 2, smooth muscle)
- TYMS (thymidylate synthetase)
- PSMB9 (proteasome 20S subunit beta 9)
- CXCL10 (C-X-C motif chemokine ligand 10)
- CAV1 (caveolin 1)
- POSTN (periostin)
- ADAMDEC1 (ADAM like decysin 1)
- GPX3 (glutathione peroxidase 3)
- C3 (complement C3)
- TNFAIP3 (TNF alpha induced protein 3)
- PSMB8 (proteasome 20S subunit beta 8)
